Organism: Mus musculus
Source: Enrichr library RummaGEO DrugPerturbations 2025
Set type: genes differentially expressed after treatment with a drug or compound
Resource: https://rummageo.com/

Up-regulated or higher (278):
Dnaja2 Csnk1a1 Ywhaz Ndufaf7 Rnf146 Slc3a2 Rtl5 Hnrnph2 Tada2b Cp Selenok Ddx21 Syt5 Rrp1 Ccnl1 Scg2 Arcn1 Nudt4 Prkar1a Col5a3 Aars1 Nt5dc3 Ppp2r1a Micos10 Pitpna
Slc6a15 Eif4a1 Hax1 Zfp36l2 Cpe Hnrnpd Nell2 Srxn1 Eapp Sgf29 Pgm1 Set Cacng6 Olfm2 Phyhd1 Psmc5 Tuba1b Tars1 Gadd45b Srsf10 Herpud1 Fam107a Fbxo34 Ddx18 Tnfrsf12a
Mrpl51 Wdr75 Nap1l1 Fbxo11 Trp53 Vgf Metap1d Golt1b Hint1 Prdx5 Dlat FTL Cisd2 Uchl5 Gdi2 Arpp21 Etf1 Hip1 Sf3b2 Got1 Prokr2 Smox Gmeb2 Lmbrd1 Tpp2
Lfng Bnip2 Ndfip1 Dhx9 Npas2 Atp1b1 Prmt1 Zdhhc3 Cul3 Sars1 Ube2f Sqstm1 Ftsj3 Elmo1 Srpra Cdip1 Lrrfip1 Pla2g7 Lancl3 Trib3 Tulp3 Snapc1 Nars1 Osbp Ntrk2
Hprt1 Srp72 Ier3 Rhbdf1 Ube2e3 Apoc1 Ap4s1 Gapdh Prpf6 Mto1 Cfl2 Uqcrq Rpl19 Pinx1 Penk Mt3 Slc7a5 Slc38a2 Gars1 Cdh13 Eprs1 Nampt Larp7 Wdr74 Ifrd1
Errfi1 Actr8 Sparc Ahi1 Arhgap27 Cdkn1a Morf4l1 Rab21 Necap1 Pfdn2 Azin1 Iars1 Timp4 Tmsb4x Gpat4 Ppm1e Mon2 Olah Gpt2 Rbis Gpx3 Ap2m1 Prpf19 Map7d2 Ccar1
Rnf145 Atp2b1 Ttyh1 Afg3l2 Cbarp Ptprj Klf13 Rac1 Mrpl19 Fbln5 Iscu Psmc2 Htra1 Suco Stk24 Ahcyl1 Pak1 Rps8 Chn1 Psmc3 Rsl1d1 Smarca5 Ppp1r2 Ddx50 Eif5b
Arfip2 Sys1 Eif3g Thrap3 Rtf1 Rnf115 Tra2b Pank4 Actr3b Psmd12 Pitpnb Cbs Psmc4 Nxf1 Elovl2 Ndufc2 Cltc Ltk Prpf3 Dio2 Psmd2 Ngdn Txnl1 Wdr36 Pwwp2a
Csde1 Kat7 Rps25 Ndufa5 Zfp703 Gtpbp4 Rbm8a Psen2 Rbbp4 Calm1 Pcsk1 Tmem183a Ndufa9 Ptpn2 Arpc5l Usp7 Ndufv2 Nbl1 Slc25a5 Auh Atp5mk Tmem82 Mphosph8 Hnrnpab Slc5a11
Apod Pym1 Mrpl47 Tcp1 Cadm1 Rnf41 Prxl2a Grpel1 B4galt6 Myl6 Ndrg2 Mak16 Eif1b Poldip3 Dusp6 Pcna Eif2s2 Bex2 Thap12 Dhx15 Ercc8 Gnl3 Atf4 Atp6v1h Rnd2
Tax1bp1 Nrip3 Ptpre Rbbp7 Nap1l4 Sdha Plat Fbxo4 Arpc2 Ilf2 Csrnp1 Maff Mat2a Clpp Stc2 Ndufa13 Mlxipl Mdh1 Cebpz Atp6v1a Fnip1 Vwf Xpnpep1 Psma7 Ipo9
Hspa9 Ppp2r2a Tceal3

Down-regulated or lower (244):
Aaas, Aacs, Abcc6, Abi3bp, Acad11, Adamtsl4, Adcyap1r1, Alpk1, Alpk2, Amhr2, Ank2, Ankle1, Ankrd24, Ankrd42, Ano4, Ap1g2, Ap5z1, Aqp4, Arsa, Arsk, Aspa, Bace2, Bbs1, Bche, Bfsp2,
Bsnd, Capn5, Caprin2, Ccdc159, Ccdc39, Cchcr1, Ccnf, Cd300lf, Cd74, Cdc42ep2, Cenpo, Cfap97d2, Chi3l1, Clgn, Clstn2, Cntrob, Col11a2, Col16a1, Col2a1, Col5a1, Col9a1, Corin, Cox7b2, Cpne9, Cpxm2,
Crocc, Cul9, Cyb561a3, Cyth4, DEFB129, Dennd11, Dhfr, Dhrs7, Dnaaf9, Dpy19l1, Dync2i1, Dyrk1b, Emid1, Emp2, Eno3, Enpp1, Epb41l4b, Fa2h, Fads1, Fbf1, Fbxo25, Fcho1, Fdft1, Fgd2, Fkbp1b,
Flad1, Fn3k, Fyco1, Gan, Gcg, Gja1, Gjc3, Glcci1, Gltp, Gnb4, Golim4, Gpc2, Gpr137b, Grk5, Gtf2a1l, Gucy1a1, Hacl1, Hddc3, Hebp1, Hexb, Hhip, Hmgcs1, Hoga1, Hopx, Hoxc6,
Hpgd, Hpgds, Ift140, Igsf10, Ikbke, Il33, Insc, Ints9, Itga8, Itgam, Itgb3bp, Kash5, Kcnc1, Kcne5, Kcp, Kctd12, KIAA0586, Klc4, Ky, L3mbtl1, Lbh, Letm2, Lnx1, Lrp4, Lrrc75b,
Lrsam1, Ltbp1, Ltbp3, Ly6e, Ly86, Map6d1, Marchf8, Mbd4, Mmp11, Mpp4, Mpst, Mroh8, Msmo1, Mtpn, Mvd, Mvk, Napsa, Nav2, Nav3, Neil1, Nhsl2, Nicn1, Ninj2, Nipa1, Nlrc5,
Nudt1, Odad2, Odf2, Olfml1, Opalin, P2ry12, Pacs2, Padi2, Pak5, Paqr6, Pard3b, Pgap2, Phkg1, Phldb1, Pigb, Pik3cd, Plcxd2, Pllp, Plp1, Pls1, Pmel, Pnpla3, Pofut1, Rpa2, Pomk,
Ppp1r26, Prr18, Prr5l, Psca, Tep1, Ptprd, Racgap1, Ramp1, Rdh12, Reep4, Rexo5, Rftn2, Rhno1, Rnf180, Rpe65, Rrad, Rsad2, Rsu1, Samd12, Selplg, Septin12, SERF1B, Sesn3, Sfi1, Sh3pxd2b,
Shisa9, Sirpa, Sirt4, Slc1a6, Slc25a35, Slc43a2, Snrk, St6galnac5, Stn1, Stom, Sulf1, Tbc1d30, Thoc5, Tldc2, Tm7sf2, Tmco6, Tmem178b, Tmem181a, Tmem184c, Tmem278, Tmem80, Tmie, Tpst1, Traf1, Trim68,
Trpv2, Tsacc, Tulp4, Unc93b1, Usp44, Usp46, Utrn, Vim, Vwa8, Wdr41, Wipi1, Wnk1, Zbtb20, Zcwpw2, Zeb2, Zfhx2, Zfp90, Zic4, ZNF660

Gene set: GSE222445 2 V 1 ETHANOL MOUSE
Study: GSE222445
